AD-82-OW73_10uM
Homo sapiens, Harmonizome dataset NIBR DRUG-seq U2OS MoA Box Gene Expression Profiles

Dose=10uM, 4-[6-Tert-butylsulfonyl-7-(2-methoxyethoxy)imidazo[1,2-a]pyridin-3-yl]-6-chloropyridin-2-amine, Receptor-Interacting Serine/Threonine-Protein (RIP-2) Kinase 2 Inhibitors;SELECTIVE INHIBITOR OF RIPK2 targeting RIPK2 (Novartis, 145949517)

Link: https://pubchem.ncbi.nlm.nih.gov/compound/145949517
Set type: drug perturbation
Association: gene-drug perturbation associations by differential expression of gene following drug perturbation
Measurement: gene expression by RNA-seq

Increased expression (6):
- DHRS2 (dehydrogenase/reductase 2)
- TIMP1 (TIMP metallopeptidase inhibitor 1)
- BEST1 (bestrophin 1)
- S100A6 (S100 calcium binding protein A6)
- RPS16 (ribosomal protein S16)
- NAXE (NAD(P)HX epimerase)

Decreased expression (21):
CLPTM1L, ID1, ID3, SERPINE1, TAGLN, PMEPA1, TAGLN2, SRMS, COTL1, AMIGO2, TPM1, ACTG1, KRT34, TGFBI, CNN1, PSMD8, CLTB, MYL9, COL4A2, PPIE, EEF1A2
